Gene Myoblasts Ectopic Duxb GSE128917 1
Homo sapiens, Enrichr library RNAseq Automatic GEO Signatures Human

Study: GSE128917
Set type: genes differentially expressed between conditions of a GEO RNA-seq study

Up-regulated or higher (250):
A4GALT, ABCA1, AC006538.4, ACTA2, ADAM9, ADAMTS10, ADAMTS15, ADAMTS2, ADAP1, ADCY9, AGAP12P, AKAP6, ALDH1L2, ALDH3A2, AMIGO2, ANGPT1, AP1M1, APOL1, ARHGAP5, ARID5B, ATOSB, B3GALT2, B4GALT1, BMERB1, C1R,
C1RL, C1S, C21orf91, C2CD3, CACHD1, CCDC39, CCDC80, CCN1, CCN2, CDH4, CEBPD, CENPT, CERS5, CHST2, CITED2, CMKLR1, CNTNAP1, COL15A1, COL16A1, COL25A1, COL3A1, COL4A1, COL4A2, COL5A3, COL8A1,
CPNE7, CPZ, CREB5, CRIM1, CRISPLD2, CRLF1, CRTAC1, CRYAB, CXCL12, CYB561A3, DEFB1, DIXDC1, DKK2, DOCK4, EDNRA, EGFR, EGR1, EN1, ENC1, ENDOD1, EPAS1, FAM20C, FAM43A, FAT4, FAXDC2,
FBLIM1, FBLN2, FBN1, FBXO32, FHL2, FILIP1L, FLNB, FRAS1, FRZB, FSTL3, GALNT15, GDF6, GNAQ, GOLGA7, GPC4, HAS1, HES1, HIVEP2, HLA-A, HLA-B, HSD17B11, HSPA2, HSPB1, IER5L, IFITM2,
IFITM3, IGFBP2, IGFBP4, IGFBP5, IGFBP7, INHBA, ITGA1, ITGA11, ITPRIP, JAG1, JUNB, KCNK2, KCNK6, KIAA1755, KLF2, KLF4, KRT81, LDB3, LGALS3, LGR5, LIMA1, LMOD1, LOXL4, LRRC32, LRRC37A,
LURAP1L, MAOA, MAP3K12, MAP4, MET, MMP11, MN1, MRTFB, MT-ATP6, MT-CO3, MT-CYB, MT-ND2, MTATP6P1, MYADM, MYL9, NDFIP2, NEFL, NEFM, NID2, NOG, NOTCH3, NR2F1, NRCAM, NRP2, NTM,
NTN4, NUDT10, NUDT9, NUPR1, NUTF2, OLFML2A, OXR1, PADI2, PAPPA, PAPSS1, PDE1C, PDGFRB, PDLIM3, PDLIM7, PEAK1, PKM, PLAT, PLEKHG4, PLXND1, PMP22, PPIF, PPME1, PRRX2, PSMB9, PTGER2,
PTGES, PTX3, PYGL, PYROXD2, RAB8B, RAPH1, RERG, RHOB, RIMS1, RNF150, RP11-259P15.4, RP11-548K23.11, RPL36A, RPS26, RPS28, RPS28P7, S100A13, S1PR1, SAMD11, SASH1, SCUBE3, SDC2, SETBP1, SGCA, SGMS2,
SIPA1L2, SIRPA, SLC25A36, SLC35F6, SLC44A1, SLC67A1, SLC6A6, SLFN11, SMIM14, SMPX, SNAPC1, SOX4, SPOCD1, SPRY1, SULT1A3, SYNC, SYNE1, TAGLN, TAP1, TAPBP, TCHH, TGFB1I1, TGM2, TIMP3, TMEM119,
TMEM120B, TMEM200A, TNC, TNFRSF19, TNS3, TOB1, TPCN1, TPM1, TPST2, TRIM55, TRIM9, TRIOBP, TSC22D2, TSPAN15, TTC39B, TUBB3, UNC5C, VASN, VDR, WARS1, WNT5A, ZBTB45P1, ZCCHC24, ZFHX3, ZNF816-ZNF321P

Down-regulated or lower (250):
ABCC5, ABHD5, ABI3BP, AC008522.1, ACAN, ADAMTS6, ADARB1, ADGRG6, AGPAT5, AK5, ALCAM, AMD1, ANKRD13A, ANLN, AOX1, APLN, ARHGAP18, ARHGEF3, ARL10, ARL6IP1, ARNT2, ATP10D, ATP1B1, ATP2B1, B3GNT5,
BIRC5, BMAL2, BUB1, CAV1, CAVIN2, CCDC85A, CCNB2, CCND1, CD59, CDCA3, CDCA7, CDH2, CDK15, CDK5R1, CENPF, CENPW, CEP55, CH507-396I9.7, CH507-42P11.8, CHAF1A, CHRNA1, CLDN5, CLMP, CNN3, COL12A1,
COL28A1, COPS8, COQ10A, CPA4, CPED1, CPPED1, CRYBG1, CTD-2116N17.1, CTNNAL1, CTSC, CTSL, CTSV, DAPK1, DCBLD2, DEPDC1B, DHFRP1, DKK1, DLGAP5, DMBT1, DNAH5, DOCK10, DOCK2, DPF3, DSEL, DUSP10,
DYRK2, E2F7, EHD1, EHD4, ELFN2, ELMOD1, EMB, EPHA4, ERCC2, ERICH6B, EVA1A, F13A1, F2R, F2RL2, FAM180A, FAM24B, FAM47E-STBD1, FBN2, FJX1, FLRT3, FMN2, FRMD4B, FST, GALNT1, GCNT1,
GJA1, GOLGA8Q, GPRC5B, GREM1, GSG1, GTF2F2, H2AZ2, HES6, HHIP, HIF1A, HMGCR, HSD3B7, HSPB3, IL1R1, IL7R, INPP4B, INSIG1, INSYN2B, ITGA6, ITGB6, JUN, KCNB1, KIAA1549L, KIF20A, KIF4A,
KLF5, KLHL41, KNSTRN, LMNB1, LMNB2, LOC102724594, LOX, LRRC17, MAMLD1, MAP3K5, MAP3K7CL, MAT2A, MCM2, MCM4, MEF2C, MFAP3L, MGLL, MIOS, MME, MOK, MPP4, MSTN, MTRNR2L1, MTSS1, MYBL1,
MYBPH, MYOD1, MYPN, NAMPT, NCAPD2, NEDD4, NMT2, NOTUM, NUF2, OLFML3, OXTR, PAMR1, PARM1, PBX3, PCDH18, PCNA, PGBD5, PGK1, PID1, PLCB4, PLD5, PLEKHA7, PLK2, PLOD2, PLPP3,
POSTN, PPM1H, PPP1R13L, PPP1R3C, PSRC1, PTENP1, PTTG1, PTTG1IP, PURB, RAB15, RCSD1, RDH5, RFLNA, RGMB, RGS4, RP11-309L24.6, RP11-466H18.1, RP11-468E2.1, RP11-47I22.4, RP11-724O16.1, RP11-903H12.5, RPL3P4, RRAS2, RTKN2, RUNX1,
SAMD5, SCN5A, SERPINB7, SERPINE1, SH2D4A, SHD, SHISA9, SKP2, SLC12A8, SLC16A1, SLC7A2, SOX8, SPAG5, SPDL1, SPOCK1, SSR3, SSTR1, ST6GALNAC5, STAMBPL1, STC2, STMN1, STRADB, STRIP2, STX4, STYK1,
SYNPO2L, TCAF2, TENM3, TFPI, TGFB2, TGFBR2, THAP11, THSD4, TMEM237, TMPO, TNFSF4, TNNT2, TPX2, TRIP13, TUBA1B, TWIST1, TYMS, UAP1, UHRF1, VASH2, WDR5, XIRP1, ZEB1, ZNF668, ZNG1F
